Set: fulvestrant-5931
Species: Homo sapiens
Database: Harmonizome dataset CMAP Signatures of Differentially Expressed Genes for Small Molecules
Set type: small molecule perturbation
Association: gene-small molecule associations by differential expression of gene following small molecule perturbation
Measurement: gene expression by microarray

Increased expression (100):
ACACA ARHGEF16 ARNT ASB7 BATF3 C1QTNF1 CCPG1 CDC25C CDH7 CDK19 CDKN1C CEP164 CKMT2 CNGA1 COL1A2 COL9A3 CRYGD DBNDD1 DLK2 DNAH3 DNAL4 DOCK6 EDNRA EFNB1 ELAC2
EN2 ESR2 F11R FBN2 FBXW10B FLT1 FRS3 GALK2 GPATCH4 GPER1 GREM1 GRK3 GRTP1 GSTCD H3C8 HOXA6 ID4 IFI6 IL12RB1 ITGB5 KCTD13 LEF1 LPAR3 LPCAT4 LTBP4
MAPT MST1 MUC3B MYL4 MYL5 MYO1B NFATC3 NFKBIB NFX1 NGF PAFAH2 PARVA PCDHGB5 PFDN4 PHF1 PLEKHG3 POTEKP POU3F4 PPARD PRIM2 PTPN18 PTPRU RAPGEF5 RPAIN S100A3
SAP30 SCML2 SEMA4C SERPINA1 SGCD SH2D3C SLAMF7 SLC1A7 SLC4A4 SMIM8 SPEG STX2 SYNGR1 TCF3 TFAP4 TFPI TMEM8B TMPRSS2 TUBB2B URI1 VGLL3 YY1 ZMIZ2 ZNF710 ZNF76

Decreased expression (99):
NBEAL2, GNA15, ANXA10, NME5, ARMC6, HYI, CD1C, TLR4, CHRDL1, IBSP, CYB5R2, CACNA2D1, PARPBP, IL11RA, SIRAL2, MRNIP, GPT, GLS2, PRR14L, ONECUT2, SAYSD1, MIR622, SIX1, ARPIN, GMCL1,
GDE1, KMT5A, HERC6, CDKN2D, ZNF749, NUS1P3, PAQR6, IREB2, KRT4, SLC17A7, CES3, FRMPD1, TXK, ACADSB, AMPH, HDAC11, MELTF, HLA-DMA, LPAR4, AFF4, CPNE7, IL33, CD70, KCNS3, RARS1,
GRM4, EPPK1, ARMCX4, DCBLD2, MAGIX, OCLN, PRR15L, DSCAM, GOLGA2P5, CCDC57, HOXA3, ARID3A, AURKC, NRTN, ZNF623, HPS6, OSMR, IQCC, SLC35H1, CNR2, SMPDL3B, HHAT, UNC119, TGM1, CLBA1,
SMAD7, ZNF778, PRR7, ZNF711, FGD1, ADAM15, REM1, ZNF675, FLT4, H2AC16, METTL16, GBP2, ZNF214, C8A, STK4, SNRPN, CADPS2, HOXB2, CLDND1, ABHD17B, METTL25B, REC8, TFDP3, RBFOX1
